# DLX5_OE_GDS4577_345_mouse_Otic vesicle derived 2B1 cells

Organism: Mus musculus (genes given as human orthologs)
Source: Harmonizome dataset GEO Signatures of Differentially Expressed Genes for Gene Perturbations
Set type: gene perturbation
Association: gene-gene associations by differential expression of gene A following perturbation of gene B
Measurement: gene expression by microarray

Increased expression (220):
JTB, BABAM2, EZH2, CACNA2D2, GBX2, PANX1, SNX2, STYK1, ZNF346, SMAD5, APOOL, RFX7, RBM38, AIF1, CP, HYPK, R3HDM4, PDSS2, NFXL1, NIPSNAP3A, NAALADL1, WDR6, SFR1, ZNF569, CD14,
VKORC1, DBR1, LIPK, VCF1, PAK5, ATP6V0D2, TNR, AK3, EMP1, TNFAIP6, COL3A1, GPRIN1, FBP1, ZNF274, SPA17, GPC5, RIMS2, AMDHD1, RELCH, HAO1, LRP12, QPCT, VSNL1, H19, GLMN,
COPA, ACBD7, PRUNE1, TCEAL7, TRIQK, CXCL6, ISLR, CRABP1, F3, MYH7, LPCAT3, ARTN, DUSP26, SMIM15, SNCG, INA, NARF, ZFAND3, NDOR1, METTL5, CCDC18, MYL2, HDAC8, BCAP29, FAM120C,
RUMY1, SAT1, TINF2, NDUFA3, PCDHB15, PHLDB2, SLC35F5, MRPS18B, SELENOM, BEND6, IFT74, RAB28, GALNTL5, ZNF761, KRCC1, TMEM132C, CSNK1G1, C1QL2, MED21, XTBD1, TDRD5, KHNYN, NPEPPS, GAP43, KRT27,
CCDC62, DCLRE1B, CASP8AP2, CCDC54, M6PR, FAM91A1, ZFP69, SMOX, HELZ2, OLR1, RBM46, SIRT7, CACNA1S, TSHB, PIGG, GFUS, ELAC2, UBD, ABHD11, IFT70B, CPS1, FXYD7, CFH, GIN1, CDC42SE1,
STMN4, TUBGCP3, SPRR3, TSLP, DUSP1, CCDC92, EN1, DEDD2, FRA10AC1, EME2, ZDHHC15, GORAB, ARMC12, PIWIL2, B3GNT7, ITGBL1, SAP30, ZNF830, FEN1, PSMA8, PSMA4, ATP5PO, CCN3, SWAP70, CRKL,
PCDHB1, SLC27A2, AFAP1L2, ZNF326, BANF2, PTN, ME3, PHAX, ZNF622, ABHD3, ORMDL1, HOMEZ, CEBPD, CDCA3, SLC9A9, UBE2E1, PBDC1, IGF2BP1, PFDN1, NDUFAF2, BARX1, KCNJ5, PLAC1, FBN2, RNF122,
SNAP91, SLC25A17, CCDC47, ARHGEF12, KCNA3, MAGEH1, CYP51A1, CCDC59, MFAP2, MORC1, HADH, WSB1, EBAG9, SERPINB1, PAN2, EXOSC3, KLHL4, RANBP1, MRPL15, OGN, GARIN4, TRPM8, GRM7, MGLL, METTL3,
OGFRL1, CIZ1, RTKN, LHX1, ANKRD37, AMMECR1L, NFKBIE, SLC12A7, EGR4, C1QA, IL18, GCNT2, CCDC68, SLCO1A2, ZCCHC3, KIFC2, MS4A2, DBT, METTL15, C1R

Decreased expression (255):
ATP5MF-PTCD1, AP5B1, MBD2, MEGF8, TANGO6, ARL8B, HDAC5, LRRK1, CDH8, CHURC1, AQP1, PAG1, RASA1, CWC27, MORC4, FABP7, COIL, SLC35C1, HK1, LRIT2, PIK3R5, ATP8A2, PIP5KL1, PLS3, THNSL1,
EFCAB12, NFKB2, C1QTNF1, HDGF, AKAP6, RAB23, RYK, ARHGAP35, CCT7, SLC4A9, NRSN1, DPP8, NRM, NOXRED1, DCTN3, PPP1R13L, RAD18, NKX2-4, PLA2G4B, TGFB3, CLIP2, PLA2G6, LACTB, AAK1, LRRC8A,
NRBP1, ZNF469, CHD3, AQP7, LOC101928991, CLPB, EGFLAM, KYAT1, GOSR2, POLE, UBAC2, HGF, PRPH, ADSS2, SMTN, AKAP7, PLPP6, SDCCAG8, SMYD3, GASK1B, HHIPL2, SGK2, VARS1, PTPRE, NOP2,
MTCH1, CCL25, MAP2K3, RBM14, VWA1, CPSF3, MS4A10, CNR2, AGR3, PRPF8, CAMTA1, CYP26B1, ANKRD28, MBD3L1, FYCO1, LYG2, FHIP2B, IER3, SEPTIN14, RETSAT, PLK3, ZSCAN25, MTSS2, LTC4S, ZNF512,
EIF3B, NAPSA, TFDP2, GPRC5C, CNOT12, MIER2, KLF4, LAD1, APOA1, USP5, RTCA, GJB2, CD109, LYNX1, LAMB3, RICTOR, CMBL, ZP3, FOXC2, RASL12, DPYSL3, FXYD5, UAP1L1, TACR3, GK,
MAZ, PCIF1, ZNF296, DNMT1, TMEM205, NOG, TRIM47, SNX31, ZNF24, SIRPA, MAT2A, RBMX2, LCK, DMRTA2, CAMK1, COMMD1, DEUP1, NHSL3, CTSW, PTH, ACTG2, SCARF1, HELLS, STAM, ILK,
ACTL6B, UQCRB, KLRB1, NSG1, SPTAN1, MANEAL, CORIN, TCF4, ELP3, CACNB3, VPS54, FBXO32, FASN, FAM217B, ACTL7A, APBB2, NCOR2, RAB6B, DOK1, GABRB3, GRK3, ZBTB40, MKRN3, SLC25A20, PKP1,
TMED6, NTF4, EPPK1, FBXO30, CCT3, VIPR2, NFKB1, SARS2, NOBOX, THOC5, AIP, AHNAK2, GIPR, KANK1, CGN, TOP1MT, NLRP5, PKLR, ZMYND10, PRND, SMYD5, FBLN7, MACC1, DDX41, FNBP4,
GOLM1, ADGRL2, EXOC5, TMEM192, VWA5B2, RAD50, TSC2, MLC1, RPS6KA4, TEKT2, MEI1, PYROXD1, AK8, ZNF799, SLC5A10, SOSTDC1, AKAP5, AKT1, ACAP3, COTL1, GNPAT, METRN, KLHL42, SEMA6C, CDC14B,
PODN, INTS4, ASCC1, DISP3, SIX3, RARRES1, ENAH, RNF40, MSL1, RPL17, TAGLN, KLHL35, SYDE2, SMARCC2, MCM9, USP48, VTCN1, SLC6A3, JUNB, ZNF697, SLC39A1, SAMD14, SMG7, SOBP, SLC43A3,
ARHGAP11A, RAD54L, TGFBR2, MYH10, LTA4H

Study: GDS4577
Link: http://www.ncbi.nlm.nih.gov/geo/query/acc.cgi?acc=GDS4577
